Organism: Homo sapiens
Source: Harmonizome dataset LINCS L1000 CMAP Signatures of Differentially Expressed Genes for Small Molecules
Set type: small molecule perturbation
Association: gene-small molecule associations by differential expression of gene following small molecule perturbation
Measurement: gene expression by L1000 assay

Increased expression (119):
PLVAP, RNF128, IER3, CHST1, FOXF1, 1060P11.3, RCBTB2, ID4, VSNL1, PLAU, A2M, SST, ID1, RGS5, HP, GLUL, THBS1, PCK1, PDGFC, VNN1, CXADR, CD93, IGFBP5, COL11A1, IGFBP7,
GADD45B, COL4A5, TCF4, MMP12, HES1, SERPINB2, PCSK1, LRRC17, ASPN, SULF1, ADD3, CD74, UBQLN2, FHL1, ROBO1, CCN2, IFITM1, MEF2C, MEIS1, PRG2, DKK3, NIBAN1, G0S2, SPARC, SDC2,
RGCC, STC1, FN1, MT1M, MMP9, CADM1, ORM1, HSD17B6, ZSCAN18, XIST, PTGS1, MT1E, TF, HOPX, PRKAR2B, NRGN, ABCA1, THY1, MAOA, IL1R1, CPA3, UBR2, MXRA5, ANGPTL2, COL1A2,
MX1, COL10A1, FGFR3, GREM1, THBS2, DPYSL3, ALDH5A1, NQO2, ZFPM2, ETS2, COL3A1, CLC, VTCN1, BCL11A, PAX6, ANXA1, RAPGEF5, ERBB4, VEGFA, AQP1, CLEC2B, RFTN1, SLCO3A1, PCDH7, PPBP,
COL5A2, ECM1, CHN2, GADD45A, ASGR2, AQP9, SERPINA1, GPR37, ISG15, KCNJ2, GPNMB, TMEM158, FST, PTPRO, GABBR2, SPARCL1, INHBA, MEIS2, RGS4

Decreased expression (140):
ABCF3 ACLY ACTN1 AGR2 AMD1 APPBP2 ARL6IP1 ARMCX6 ARPC4 ATMIN ATP6V0E1 ATP6V1D B4GALT1 BAG3 BAMBI BASP1 BCAS3 BUB3 CA12 CANT1 CCNA2 CCNB2 CCNF CD164 CD24
CD81 CDC20 CDC25B CDC42EP4 CDKN3 CHERP CHPT1 CLU CNIH1 COIL CTTN CXCL12 CYC1 CYP1B1 DBF4 DCK DCPH1 DDX39A DDX3Y DKK1 DLGAP5 EEF1D EIF1AY EZH2 FHL2
FOXJ3 GATA3 GCH1 GDF15 GLOD4 GRWD1 GYG1 HOXC6 HSPA8 HSPH1 IDI1 IGFBP4 IRS2 JPT1 KDM5D KPNA2 KRT10 KRT7 KRT81 KYNU LITAF LTF LXN LY6E LYSET
MAGED1 MARCKSL1 ME1 MLPH NBN NCOA3 NNMT NPY1R NQO1 NR2F2 NRIP1 NUP62 OPN3 PARP2 PCNA PFKP PIR PNMA1 PNP POLE2 PPM1D PPP2R2A PRSS23 PTGDS PTGES
PUF60 RAB22A RAD51C RAE1 RARRES1 RNMT RNPS1 RPL36AL RPS11 SLC22A5 SLC7A1 SLIRP SNRPE SPATA20 SPDEF SUV39H1 SYNCRIP TBL1X TBP TCN1 TES TFAM TFB2M TFF1 TIMM9
TNFRSF10B TRIM16 TRIM28 TRIM37 TSKU TSPAN13 TSPYL5 TUBD1 TXLNA UBE2S UBL3 UGCG USP22 XBP1 ZMYM2

Gene set: BRD-K77681376_2-morpholino-N-((4-nitro-1H-benzo[d]imidazol-2-yl)methyl)-9-(thiophen-3-yl)-9H-purin-6-amine_MCF7_24.0_h_10.0_um
